# NCSTN

Organism: Homo sapiens
Source: Harmonizome dataset CM4AI KOLF21J CRISPRi Gene Perturbation Atlas
Set type: gene perturbation
Association: gene-gene perturbation associations by differential expression of gene A following perturbation of gene B
Measurement: gene expression by RNA-seq

nicastrin. This gene encodes a type I transmembrane glycoprotein that is an integral component of the multimeric gamma-secretase complex. The encoded protein cleaves integral membrane proteins, including Notch receptors and beta-amyloid precursor protein, and may be a stabilizing cofactor required for gamma-secretase complex assembly. The cleavage of beta-amyloid precursor protein yields amyloid beta peptide, the main component of the neuritic plaque and the hallmark lesion in the brains of patients with Alzheimer's disease; however, the nature of the encoded protein's role in Alzheimer's disease is not known for certain. Mutations in this gene are associated with familial acne inversa. A pseudogene of this gene is present on chromosome 21. Alternatively spliced transcript variants of this gene have been described, but the full-length nature of some of these variants has not been determined. [provided by RefSeq, Feb 2014] (NCBI Entrez Gene Database, 23385)

Increased expression (281):
GUCY1A2, H2BC13, CAPN14, DPEP1, TOMM20L, DHRS2, PROX1, ZSCAN16, COL8A1, CCDC102A, KCNIP2, OPLAH, KCNK15, PCYT2, ADGRB1, FAM162B, CD48, SCN1A, RAB27B, MYO1H, METTL27, GBX2, DHFR2, FSCN3, ADAMTS9,
EQTN, MEP1B, BTN3A3, TNFRSF13C, ZNF491, GUCY2F, SEMA6D, SNPH, GNL1, ADAMTSL2, GRHL3, EGFLAM, LOX, LYRM1, SMOC1, FER1L6, CFHR3, UPK3A, UPK3B, CFAP74, ALK, MVD, RBM11, FAM194C, RASL10A,
NUP54, PAX6, SUSD2, HBA1, FBLN7, PAX5, NPSR1, ADAM33, ZNF181, SPOCD1, SMIM41, GABRA2, SIRT4, TAL2, MSS51, NME5, GSTM2, ADAMTSL1, PNMA6A, ADAMTSL5, PDLIM4, SERPINE3, UBE2N, OSGIN1, NDUFA8,
SYNPO2L, MKX, TRPC6, ZBTB47, LYNX1, CIMAP2, ALX1, UNC5CL, AHNAK2, DUSP1, BCAN, BATF3, ANO3, ABCC11, IFIT1B, WDR64, ASB2, BDKRB2, MAP6D1, BEND5, MARCHF1, CCN3, ADAMTSL4-AS2, H2BC8, RAMACL,
CHCT1, SLC49A3, CATSPERE, CCDC163, CAVIN4, SHISAL1, LORICRIN, TENT5C, CPHXL2, SLF2, MFSD1, F5, CNTN5, CALCA, LYSMD1, CYP2F1, TNFRSF1B, IRF7, IFIT1, RPS16, PRB3, CAPN13, GABRB2, TM6SF2, OR2A5,
DDX47, NR1I2, TMEM233, CXCL17, DYNAP, CCDC102B, OR10AG1, C9, RBM46, KTI12, ATP2B3, EGF, C1QTNF2, MIA, ZNF572, GOLGA7B, CXCL16, FPR1, TDRD6, AURKC, EDF1, LCN9, RARB, CAMK2A, SLC6A13,
PAGE4, POU6F2, TRIM54, TRIM55, KCTD21, FAM209B, PHF7, CCDC184, RASGRP3, CXCR2, PABPC4L, NUTM1, AS3MT, APOB, DACT3, FNDC8, LRRC43, ARHGAP20, SOWAHD, F10, NOG, RNF112, ZNF703, GP5, MT2A,
AQP4, VWA1, GRIN3B, SIRPA, ROS1, IGIP, ADAP1, DDI2, ADCY5, CLINT1, RSPH9, SMPD3, TEX29, LRRC24, LRRC26, HLA-DQB1, SIDT1, CFH, LDLRAD2, NXF2B, CYP2D6, SVOP, UTS2B, BEAN1, ABCB5,
GDPD4, IP6K3, INSM1, PENK, CTSS, FUT2, CISH, COX7A2L, RGS4, CDH22, ART4, EDDM3B, ETV2, KDM5A, ASNS, STEAP3, NWD1, SLC10A4, NPY, DGKG, MARVELD3, ELMOD1, RUMY2, ZNF483, CHTF8,
RBP2, ALDH1A1, ETV7, CYP27B1, WDR24, CPB1, F2, C16orf86, SMC1B, ATP8B4, FOXJ1, NPIPA2, SLC44A4, CRYGB, SLC37A2, DIO1, MPL, BMP3, PTGS1, NRG2, TCN1, GREB1L, C19orf84, TIMP4, RHBG,
ABCA13, ITLN2, SLC24A5, CSF3R, SLC30A10, KMO, FOSB, GOLT1B, CYBB, DES, PHOSPHO1, MT1H, MMP3, PADI4, PM20D1, ACAN, AGBL4, CCDC160, LRRC39, C17orf100, DCAF12L1, TOMM40L, CFAP221, SPTLC3, KCNH6,
CNIH1, EDEM1, SMARCA1, KRT18, PPARA, HTR1F

Decreased expression (161):
DMC1, PSEN2, HSD17B3, XKR9, ANGPT2, TGFB1, CDKN2AIP, KREMEN1, TTC13, TSPYL2, CRYGD, ZNF415, TLCD3A, H6PD, NUDT8, PCSK1N, MRAP2, MBD1, CGAS, GGT1, LRRC7, COL10A1, OGG1, VPS11, WEE1,
AKT2, ATG2A, SMUG1, TINAGL1, EHD4, SYDE1, TBC1D8B, LMBRD2, CR2, LEFTY2, C1orf21, PER2, ZNF615, FGFR4, CXCL3, BRCA2, LRRC37A, IFI6, TCAIM, OLFM3, CLEC2L, NALCN, CD276, TMEM59L, SLC2A6,
STX1A, C6orf141, CLDN19, CNEP1R1, MYO5B, FAM13B, GIPC2, CFAP144, DMAC2L, ARMH4, PHETA2, H3C10, TNS1-AS1, KDM4C, HSD11B1L, LTBP3, RUNDC1, SCN4A, ICOSLG, DOLK, ATP12A, PHKA1, DRAXIN, FBXW11, MOB3A,
PRRT1, PPP1R16A, PNPLA7, TMEM115, LIAT1, UPK2, TAC1, RARA, TPGS2, FHL2, ZNF546, PIK3IP1, DNAH17, STT3B, MUS81, RFX1, FAM163B, SPTBN1, LIG4, ZKSCAN2, PDCD7, SLC6A16, RASGRP1, MAPK1, ERGIC1,
GCNT4, LPCAT2, PPP1R21, PYY, TMUB2, GPC5, GTF2H1, CTSO, SLC4A3, CD58, EPG5, NFKB2, TEKT3, SNED1, FZD8, CHD2, RCN3, METTL14, MICB, PRSS23, ZNF569, TIE1, GPA33, STEAP1, C12orf42,
RAD50, FAM110C, PBDC1, PSMF1, ATG4D, RASSF1, RASSF5, ALDH1A2, INPP5K, LRIG2, PIK3R5, ZNF407, GRIP1, ZNF530, VPS9D1, CGGBP1, PICK1, ADAMTS10, SHISA3, ATP6V0C, TOP1MT, ATRNL1, AKNA, CASP8AP2, CCDC61,
PAQR8, SPMIP5, PDIK1L, LRRN3, MMP28, ATP5PO, PDE2A, CLDN15, FRRS1L, CDKN1A, COPA
